# Expression In Mbnl1/2 KO MEFs Treated With Mbnl3 siRNA Vs Untreated WT MEFs GSE60487

Organism: Mus musculus
Source: Enrichr library HDSigDB Mouse 2021
Set type: gene signatures collected for Huntington's disease research
Resource: https://www.hdinhd.org/

Genes (1507):
Abcb8, Abcd1, Abhd11, Abhd12, Abhd14a, Abhd14b, Abhd6, Abitram, Ablim1, Acaa2, Acan, Acbd3, Acin1, Acot7, Acox1, Acrbp, Acsf2, Acta2, Actb, Actn1, Actr6, Adam28, Adam32, Adamts18, Adamtsl5,
Adgrb2, Adipor1, Adipor2, Adprs, Adrm1, Afap1, Agbl2, Agfg2, Agrn, Ahdc1, Ahnak, Ahsa1, Aida, Aifm2, Ak5, Akap13, Akap7, Aldh2, Aldoa, Alg3, Alkbh7, Als2, Amn1, Anapc16, Ang6,
Ank2, Ankhd1, Ankrd11, Ankrd12, Ankrd13b, Ankrd24, Anks3, Ankub1, Ano10, Anp32a, Anxa2, Anxa3, Anxa5, Anxa8, Ap1s1, Ap2b1, Ap2m1, Ap2s1, Ap3s2, Apba2, Apobec2, Apoe, Appbp2, Aprt, Arf3,
Arhgap1, Arhgap35, Arhgap45, Arhgap5, Arhgef12, Arhgef17, Arhgef28, Arhgef5, Arid3b, Arid4b, Arl13b, Arl6ip1, Arl6ip5, Armcx1, Armcx4, Art5, Arvcf, Asb3, Aspscr1, Ass1, Aste1, Asxl2, Atad2b, Atat1, Ate1,
Atf7, Atf7ip, Atg2a, Atic, Atox1, Atp11c, Atp6v0a1, Atp6v0e2, Atp6v1d, Atp8b4, Atp9a, Atpaf1, Atpsckmt, Aunip, Avpi1, Azin2, B3galt2, B3gat3, B3gnt2, B4galt3, B9d2, Babam1, Bach1, Bcan, Bcas3,
Bcat2, Bccip, Bcl2l2, Bcl7a, Bdh2, Bet1l, Bex1, Bgn, Bhlhe22, Bin1, Bloc1s5, Blvrb, Bmp2k, Bmp5, Bmper, Bmpr2, Bms1, Bpnt1, Brd3, Brd4, Brf2, Brinp1, Brk1, Brms1, Bsdc1,
Bsg, Btbd3, Bud31, C1qb, C2, Cabcoco1, Cacna1c, Cad, Cadm1, Calu, Camk1, Camk2d, Camsap2, Cap1, Capn9, Casp6, Cast, Cav2, Cavin3, Cby1, Cc2d1b, Ccar1, Ccdc124, Ccdc136, Ccdc28a,
Ccdc32, Ccdc86, Ccdc9b, Ccl17, Ccl3, Ccm2, Ccnyl1, Ccs, Cct5, Cct7, Cd248, Cd34, Cd37, Cd79a, Cd81, Cd84, Cdc14a, Cdc34, Cdc42bpb, Cdca4, Cdh2, Cdhr4, Cdk18, Cdk4, Cdk6,
Cdkl1, Cela1, Celf1, Celf2, Celf5, Cenpm, Cenpt, Cenpu, Cep104, Cep164, Cep170, Cep350, Cep68, Cep95, Cfap300, Cfl1, Cgnl1, Chaf1a, Chchd5, Chd1, Chd4, Chd8, Chd9, Chka, Chodl,
Chst11, Ciao2a, Ciapin1, Cibar1, Cic, Cirbp, Ckb, Clcf1, Cldn3, Clec16a, Clec7a, Clip2, Clk4, Clock, Cmpk1, Cnih4, Cnn3, Cnot1, Cnot4, Cntf, Coa3, Coa4, Col2a1, Col4a1, Col5a1,
Col8a1, Commd4, Commd5, Comtd1, Cope, Copg1, Copz1, Coq8b, Coro6, Coro7, Cotl1, Cox6b2, Cox6c, Cpe, Cpeb3, Cpne8, Cpsf1, Cpsf3, Cpz, Cracd, Creg1, Creld1, Crtac1, Crybg1, Csk,
Csnk1e, Csnk1g3, Csrp2, Ctbp2, Ctcf, Ctif, Ctr9, Ctsh, Cubn, Cux2, Cxxc4, Cyb5r1, Cyfip2, Cyth1, Dap, Dapk3, Daxx, Dbndd1, Dcaf1, Dcaf12l1, Dcdc2c, Dcst1, Dctn1, Dctn2, Dctpp1,
Dcxr, Dda1, Ddb1, Ddi2, Ddx17, Ddx21, Ddx23, Ddx39a, Ddx54, Def6, Dek, Dennd1b, Dennd6a, Denr, Dffa, Dgat1, Dgkh, Dhh, Dhps, Dhrs4, Dhrsx, Dhx29, Dhx34, Dhx8, Dhx9,
Diaph2, Dicer1, Dipk2a, Dlg1, Dlst, Dnaaf19, Dnajc30, Dnajc5, Dner, Dnlz, Dnm3, Dnmt3a, Dnmt3b, Dock1, Dpp7, Dpp9, Dpysl4, Dqx1, Drc12, Dstn, Dstyk, Dusp1, Dusp11, Dusp12, Dusp3,
Dusp4, Dvl1, Dync1li2, E2f6, Ece2, Ecscr, Edem3, Edil3, Eef1d, Eef2, Efemp2, Efna1, Egfl8, Egflam, Ehbp1l1, Ehd1, Ehd4, Eif3b, Eif3h, Eif4e2, Eif4ebp1, Eif5a, Eif5b, Elfn1, Elmo2,
Elovl1, Emc10, Emc4, Emc7, Eme1, Emsy, En1, Entpd7, Entr1, Epha2, Epha7, Ephb4, Epm2aip1, Eral1, Erbb2, Erbin, Ercc5, Ercc6, Erf, Eri3, Erlec1, Esco1, Esf1, Ets1, Eva1c,
Exoc3, Exoc6b, Exoc8, Exosc4, Exph5, Ext1, Ezh2, F2r, F2rl1, Faap20, Faap24, Fabp3, Fadd, Fads1, Fah, Fam107b, Fam124b, Fam131c, Fam133b, Fam168b, Fam174b, Fam20c, Fam222a, Fam81a, Fap,
Fau, Fbln5, Fbn1, Fbxo11, Fbxo2, Fbxo24, Fbxo40, Fbxo42, Fbxo43, Fbxo6, Fbxw11, Fcf1, Fcmr, Fes, Fgfbp3, Fhl2, Fhl3, Fibp, Fip1l1, Fkbp1b, Fkbp3, Fkbp4, Fkbpl, Flad1, Flna,
Flnb, Flrt2, Flt4, Fmr1, Fn1, Fnbp1l, Fnip2, Folr1, Fosl2, Frs2, Furin, Fus, Fxn, Fxyd2, Gabarap, Gadd45g, Gale, Galnt11, Galnt14, Galnt6, Gapvd1, Garem1, Garre1, Gas2l1, Gcnt2,
Gdap2, Gdf6, Gdi2, Gdpd1, Gdpd5, Get1, Gfer, Gga1, Git1, Git2, Gja5, Gjd2, Glg1, Gli3, Glipr1, Glrx5, Gmip, Gmppb, Gmps, Gna11, Gnb1, Gng11, Gnl1, Gnl2, Gnrh1,
Golga3, Golga5, Gopc, Gpatch8, Gpc4, Gpr132, Gpr137c, Gpr156, Gpr62, Gprin1, Gps1, Gpsm3, Gramd1a, Gramd4, Grb10, Greb1, Grem2, Grik2, Grina, Grip1, Gripap1, Grn, Gsdmd, Gse1, Gsg1,
Gsk3a, Gsn, Gstp1, Gstz1, Gtf2f1, Gtf2h4, Gtf3c5, Gtpbp1, Gtpbp6, Gxylt1, Gys1, H2aj, Habp4, Hcfc1, Hdac6, Hdgf, Hdgfl2, Hdlbp, Heatr5b, Hebp2, Hecw1, Hecw2, Heg1, Herc1, Herc2,
Hes6, Heyl, Hip1, Hipk4, Hk1, Hnrnph1, Hook3, Hoxb4, Hoxb8, Hoxc10, Hoxc9, Hoxd10, Hoxd11, Hpgds, Hps1, Hps4, Hps5, Hspa4l, Hspb1, Hspbp1, Hspd1, Huwe1, Hvcn1, Ica1l, Ifitm2,
Ifrd2, Ift81, Ift88, Igf2r, Igsf9, Iho1, Il17rc, Il34, Ilf2, Imp3, Imp4, Impact, Inava, Insig1, Ints11, Ints3, Ints5, Ip6k2, Ipo7, Ippk, Iqsec1, Irag1, Irak1, Irgq, Irs1,
Isl1, Itfg2, Itga1, Itga11, Itgam, Itgav, Itgb1, Itgb3, Itgb4, Itgb8, Itpkb, Itpkc, Itpr3, Itprip, Itsn1, Itsn2, Ivl, Jaml, Jkamp, Jmjd1c, Jmjd8, Jtb, Jund, Kbtbd4, Kcnab1,
Kcnc3, Kcnj4, Kcnmb1, Kcnn4, Kcnu1, Kctd20, Kdm1a, Kdm5a, Kdr, Kif16b, Kif26b, Kif3a, Kin, Klf12, Klf5, Klf7, Klf9, Klhdc8a, Klk8, Kmt2b, Knop1, Kri1, Krt18, Krt19, L1cam,
Lacc1, Lactb, Lamb3, Lamc3, Lamtor1, Lamtor5, Lancl3, Laptm4a, Laptm5, Large1, Larp1b, Larp6, Lasp1, Lbh, Lcp1, Ldlr, Ldlrad4, Ldlrap1, Lef1, Lenep, Leng1, Leng8, Leng9, Leo1, Letmd1,
Lgals8, Lig1, Limd1, Lin37, Lin7a, Liph, Litaf, Lman2, Lmbr1l, Lmf2, Lmod1, Lmtk3, Lonp1, Loxl2, Loxl3, Lpin3, Lrch1, Lrch4, Lrif1, Lrpap1, Lrrc17, Lrrc27, Lrrc3, Lrrk1, Lrrk2,
Lrsam1, Lsm11, Lsm14b, Lsm5, Ltbp4, Ltbr, Luc7l3, Luzp1, Ly6g5b, Lynx1, Lypla2, Macroh2a2, Mad1l1, Maml2, Man1a2, Man1b1, Man1c1, Man2a2, Man2b1, Map2k2, Map2k4, Map2k7, Map3k10, Map3k14, Map3k2,
Map3k6, Map7d1, Mapk12, Mapk6, Mapkapk2, Mapkapk3, Mapre3, Mark2, Marveld1, Mat2a, Mbtps1, Mcf2l, Mcrs1, Mcts1, Meaf6, Mecom, Mecr, Med11, Men1, Mepce, Metap1, Mettl22, Mex3d, Mfge8, Mfsd6,
Mgll, Mif, Mllt1, Mllt10, Mllt3, Mlxip, Mlxipl, Mmp14, Mmp19, Mocs1, Mogat2, Mon1b, Morc3, Morf4l1, Morf4l2, Morn4, Mpi, Mpp2, Mpp4, Mrpl21, Mrpl24, Mrpl28, Mrpl32, Mrpl36, Mrpl43,
Mrpl54, Mrpl57, Mrpl9, Mrps12, Mrps18a, Mrps18b, Mrps26, Mrps33, Msmo1, mt-Nd2, Mtmr1, Mtmr14, Mtx1, Mus81, Mustn1, Mvp, Mxi1, Mxra8, Myh6, Myh9, Myl6b, Myo1e, Myo1g, Myof, Nabp1,
Nadk, Nans, Nap1l1, Nat8l, Nav2, Nbea, Nbeal1, Ncbp3, Ncdn, Nckap5l, Ncln, Ncor2, Ndor1, Ndufa11, Ndufa12, Ndufb8, Ndufs8, Nectin1, Nek8, Nemf, Nenf, Nes, Neu1, Neurl2, Nfe2l1,
Nfkbie, Nfyb, Ngrn, Nhp2, Nicn1, Nid2, Ninj1, Nkain3, Nkx6-1, Nlgn2, Nlk, Nme6, Noct, Nog, Nol3, Nol4, Nol6, Nosip, Npas3, Nprl2, Nr1d1, Nr6a1, Nrk, Nrp1, Ntmt1,
Nubp1, Nudt12, Numa1, Numbl, Nup50, Nutf2, Ocrl, Ocstamp, Odf2, Oga, Onecut2, Opa1, Orai1, Ormdl3, Osbpl2, Osgin2, Otud7b, Otulin, P2rx5, P2ry1, P3h3, Pa2g4, Pabpc1, Pacs1, Paip1,
Pak4, Pappa, Paqr4, Parp8, Parvb, Pawr, Pbp2, Pbxip1, Pcdh1, Pcdhga6, Pcdhgc3, Pced1b, Pcyox1, Pcyox1l, Pcyt2, Pde4a, Pde4d, Pde5a, Pdf, Pdgfb, Pdgfc, Pdia5, Pdlim4, Pdrg1, Pef1,
Peg10, Per1, Perm1, Perp, Pex11g, Pf4, Pfdn1, Pgk1, Pgrmc2, Phactr4, Phb2, Phf10, Phf12, Phf2, Phf21a, Phldb1, Phldb2, Phyhip, Phykpl, Pias4, Pibf1, Pigl, Pigq, Pik3c2a, Pik3cd,
Pik3r1, Pin1rt1, Pip4p1, Pitpnc1, Pitpnm2, Pitrm1, Pkn1, Pknox2, Pkp4, Pla2r1, Plaat3, Plcl1, Plec, Plekhg3, Plekhm1, Plekhn1, Plin2, Plxna1, Plxnb2, Pmel, Pnck, Pnisr, Polr3gl, Polrmt, Pop7,
Pou3f4, Pp2d1, Ppa1, Ppfia3, Ppm1e, Ppp1r11, Ppp1r12a, Ppp1r1a, Ppp1r37, Ppp1r3b, Ppp1r3d, Ppp1r3f, Ppp2r1a, Ppp2r5d, Prdm2, Prdm5, Preb, Prelid3b, Prkag2, Prkar2a, Prkci, Prmt3, Prokr2, Proser1, Prps1,
Prps2, Prr12, Prr13, Prr5, Prr5l, Prrc2a, Prrc2b, Prss50, Psmb2, Psmb6, Psmc1, Psmc3, Psmc4, Psmd1, Psmd10, Psmd12, Psmd4, Psmd7, Ptcd3, Ptges3, Pth1r, Ptk2b, Ptms, Ptpn1, Ptpn12,
Ptpn14, Ptpn18, Ptpn2, Ptprn, Ptpru, Ptprz1, Pvr, Pygo2, R3hdm4, Rab11fip5, Rab15, Rab1b, Rab22a, Rab24, Rab34, Rab3ip, Rab5if, Rab8a, Rad54l2, Ralb, Ralbp1, Ralgapa1, Ralgps2, Raly, Ramp1,
Rapsn, Rasa4, Rasgef1a, Rassf8, Rbfox1, Rbm15b, Rbm25, Rbm33, Rbms2, Rbpms, Rc3h2, Rcan3, Relb, Rem2, Repin1, Ret, Rfx5, Rgl1, Rhbdf1, Rhob, Rhobtb1, Rhoc, Rhod, Rhou, Ric8a,
Rictor, Rin3, Riox1, Ripor2, Rmdn3, Rnase4, Rnd2, Rnf111, Rnf126, Rnf128, Rnf167, Rnf185, Rnf187, Rnf20, Rnf217, Rnf25, Rnf44, Rnpc3, Rnpepl1, Ro60, Robo3, Rock1, Romo1, Rora, Rpap3,
Rpgrip1, Rpl10-ps3, Rpl17, Rpl18a, Rpl28, Rpl34, Rpl7l1, Rplp0, Rpp14, Rpp30, Rpp40, Rps13, Rps14, Rps17, Rps19bp1, Rps20, Rps25, Rps27l, Rps5, Rps6ka1, Rps6kb1, Rps6kb2, Rpusd3, Rrad, Rras2,
Rreb1, Rrp12, Rsbn1l, Rsl1d1, Rspry1, Rsrc1, Rtel1, Rtkn, Rtl6, Rusc1, Rusf1, S100a4, S100a7a, Sacs, Samhd1, Samm50, Sap130, Sap25, Sar1b, Sardh, Sart3, Sbds, Sc5d, Scaf4, Scamp2,
Scap, Scmh1, Scn1b, Scn9a, Scrib, Sdc3, Sdcbp2, Sec14l1, Sec16b, Sec24a, Sec61b, Sec62, Secisbp2l, Selenon, Sema3c, Sema3d, Sema5b, Sema6a, Senp6, Senp8, Septin5, Serbp1, Sergef, Serpinb8, Serpine2,
Sesn2, Set, Setd5, Sf3a2, Sf3b2, Sfn, Sfpq, Sgpp2, Sgta, Sh3bgrl3, Shank2, Shc1, Shc2, Shf, Shoc2, Shroom4, Sipa1l1, Sirt2, Skap1, Skil, Slamf9, Slc13a4, Slc17a7, Slc23a1, Slc25a20,
Slc25a32, Slc25a45, Slc27a1, Slc29a2, Slc29a3, Slc29a4, Slc35e4, Slc35f1, Slc37a2, Slc38a12, Slc38a4, Slc39a10, Slc39a4, Slc39a5, Slc43a1, Slc46a1, Slc47a1, Slc48a1, Slc4a7, Slc52a2, Slc61a1, Slc8b1, Slc9a1, Sltm, Smad2,
Smad3, Smad7, Smarcad1, Smarcc1, Smc1a, Smc2, Smdt1, Smg7, Smim1, Smim10l1, Smim7, Smoc1, Smpd1, Smtnl2, Smu1, Smyd2, Smyd4, Snap91, Snapc3, Snapc4, Sncg, Snrk, Snrnp70, Snrpa, Snrpd3,
Sntg1, Snw1, Snx11, Snx16, Snx20, Snx21, Sobp, Socs5, Sod1, Son, Sord, Sort1, Sowahc, Sox11, Sox12, Sox21, Sp100, Sp2, Spag4, Spag8, Spats2, Spc25, Spen, Sphk1, Spi1,
Spout1, Sppl3, Spred2, Spryd3, Sqle, Srebf2, Srgap3, Srm, Srp68, Srp72, Srsf3, Ssr2, Ssx2ip, St8sia1, Stag2, Stard4, Stk32a, Stk32c, Stk40, Stoml1, Stradb, Strap, Stx1a, Stxbp2, Stxbp5,
Sugp2, Sumf2, Sumo3, Sv2a, Syf2, Syne1, Syngap1, Syngr1, Synj1, Synj2, Synpo2l, Syt14, Syt4, Tab1, Taco1, Taf15, Taf1d, Tagln2, Tamalin, Tamm41, Tanc2, Taok2, Tapbp, Tbc1d16, Tbc1d17,
Tbc1d2, Tbc1d22b, Tbc1d9, Tbc1d9b, Tbcc, Tbkbp1, Tbrg1, Tbx1, Tcf25, Tcf3, Tdrd3, Tec, Tecpr2, Tekt2, Tenm1, Tenm4, Tent5b, Terf2, Tesl2, Tex264, Tfip11, Thbs1, Them6, Thoc3, Thsd1,
Thsd4, Thsd7a, Tia1, Timm17b, Timm22, Timm50, Timm9, Tinf2, Tkfc, Tle5, Tlr2, Tma7, Tmcc2, Tmed2, Tmem106a, Tmem120b, Tmem135, Tmem141, Tmem151a, Tmem151b, Tmem176a, Tmem176b, Tmem177, Tmem183a, Tmem205,
Tmem229a, Tmem238, Tmem248, Tmem260, Tmem273, Tmem37, Tmem38a, Tmem39a, Tmem39b, Tmem42, Tmem86b, Tmem87b, Tmem98, Tmod3, Tmx1, Tnfaip8, Tnfrsf21, Tnfsf13, Tnnt2, Tnpo3, Tnrc6b, Tnrc6c, Tob1, Topors, Tor2a,
Tpd52l1, Tpgs1, Traf1, Trak1, Tram1, Trappc4, Trdn, Trem2, Trim28, Trim3, Trim7, Trim71, Triobp, Trip6, Trir, Trit1, Trmt1, Trmt10a, Trnp1, Tro, Trpm1, Trpv2, Tsg101, Tshz2, Tsku,
Ttc13, Ttc3, Ttc9, Ttll3, Ttn, Tubb3, Tubb4a, Tubg1, Tulp1, Twf1, Twnk, Tyrobp, Ubap2l, Ube2d3, Ube2j1, Ube2q2, Ube2r2, Ube2t, Ube3b, Ube3c, Ubl4a, Ubl5, Ubxn1, Ubxn7, Uchl1,
Uimc1, Unc119, Upf2, Upk3b, Uqcrq, Urb2, Usf3, Usp14, Usp25, Usp32, Usp35, Usp36, Usp48, Usp7, Usp8, Usp9x, Utp25, Uty, Vamp2, Vars2, Vcpip1, Vegfb, Vezt, Vgf, Vgll3,
Vipas39, Vldlr, Vps13a, Vps13c, Vps26b, Vps28, Vps35, Vps37d, Vps45, Vps8, Wbp1l, Wdr33, Wdr45, Wdr46, Wdr48, Wdr7, Wdr81, Whamm, Whrn, Wnt2b, Wwc2, Xbp1, Xcr1, Xpa, Xpo4,
Xrn1, Xrn2, Xylt2, Ypel1, Ypel2, Ythdc1, Ywhaz, Yy2, Zbed6, Zbtb20, Zbtb46, Zcchc24, Zcchc9, Zdhhc5, Zfand6, Zfat, Zfc3h1, Zfhx2, Zfhx3, Zfyve26, Zhx2, Zkscan1, Zkscan3, Zmat5, Zmym5,
Znrd2, Zrsr2-ps1, Zswim4, Zswim7, Zup1, Zyg11b, Zyx

Study: GSE60487
